Gene list: LJP007 A549 24H-CGP-60474-10
Species: Homo sapiens
Database: Enrichr library LINCS L1000 Chem Pert
Set type: genes differentially expressed after treatment with a drug or compound
Resource: https://clue.io/

Up-regulated or higher (40):
- AAMDC (adipogenesis associated Mth938 domain containing)
- ADAM12 (ADAM metallopeptidase domain 12)
- ALDH5A1 (aldehyde dehydrogenase 5 family member A1)
- AMFR (autocrine motility factor receptor)
- CADM1 (cell adhesion molecule 1)
- CPE (carboxypeptidase E)
- CPM (carboxypeptidase M)
- CRYAB (crystallin alpha B)
- CTSZ (cathepsin Z)
- DENND2D (DENN domain containing 2D)
- DEPTOR (DEP domain containing MTOR interacting protein)
- ECM1 (extracellular matrix protein 1)
- ENPP4 (ectonucleotide pyrophosphatase/phosphodiesterase 4)
- EPB41L3 (erythrocyte membrane protein band 4.1 like 3)
- GBP1 (guanylate binding protein 1)
- GPM6A (glycoprotein M6A)
- GPX3 (glutathione peroxidase 3)
- GSN (gelsolin)
- HTRA1 (HtrA serine peptidase 1)
- ITM2A (integral membrane protein 2A)
- LAMP2 (lysosome associated membrane protein 2)
- LGALS3BP (galectin 3 binding protein)
- MAMLD1 (mastermind like domain containing 1)
- MAOA (monoamine oxidase A)
- MEIS1 (Meis homeobox 1)
- MT1E (metallothionein 1E)
- MT1F (metallothionein 1F)
- NQO2 (N-ribosyldihydronicotinamide:quinone dehydrogenase 2)
- PERP (p53 apoptosis effector related to PMP22)
- PTN (pleiotrophin)
- RARRES2 (retinoic acid receptor responder 2)
- S100A1 (S100 calcium binding protein A1)
- SDC2 (syndecan 2)
- SFRP4 (secreted frizzled related protein 4)
- ST6GALNAC2 (ST6 N-acetylgalactosaminide alpha-2,6-sialyltransferase 2)
- STC1 (stanniocalcin 1)
- TF (transferrin)
- TFPI (tissue factor pathway inhibitor)
- TMT1A (thiol methyltransferase 1A)
- ZNF264 (zinc finger protein 264)

Down-regulated or lower (29):
ATF5, ATP1B1, BAG3, CALML5, CDK1, CLTC, CXCL1, DDIT4, DNAJB1, GDF15, HMOX1, HSPA8, ID2, KIF14, LBR, MARCKS, MMP7, MSH6, PPP3CA, PRAME, PTX3, RAD23B, S100P, SEPTIN9, SERPINB3,
SLC12A2, TIMM9, TRAPPC3, ZFP36L1
